# PTGFR knockdown 96h PC3

Organism: Homo sapiens
Source: Enrichr library L1000 Kinase and GPCR Perturbations
Set type: genes differentially expressed after knockdown, knockout, mutation or overexpression of the named gene
Resource: https://clue.io/

Up-regulated or higher (300):
CHRNA2 DAB1 CD52 MFSD11 TNFRSF21 EPS15L1 ZNF189 CDC42BPB SUPT7L GGA1 TRIM21 MTUS2 GPR68 HIVEP1 VPS52 DHRS2 SOX30 LARP4B CACFD1 CNOT1 TRPV5 FCGR1BP FLJ20712 GRB10 ENTPD3
GTF2I CORT EPB41 FUT6 HBP1 CEP250 JAK3 DSTYK SOX12 KLK3 FGF12 PCDHB6 PLAGL2 LIMCH1 WWC3 GP9 MICU1 SLTM LOC100294145 ALDH3B2 ASPSCR1 LOC100507284 COXFA4L2 FYN CES1
KCNG1 ZNF322P1 NRXN1 CPNE6 XPNPEP3 ROBO4 CCT5 MDK FETUB SCN11A IL21 RPL13 MAP3K14 SLC12A6 C3orf36 RANBP3 CLOCK PPP4R2 KLF17P1 LIPA STAU2 ACVR1 INPPL1 LIG3 BMP3
TNFRSF1A OPRD1 FKBPL ZNF254 CDC123 ZNF157 NPY4R NGF DENND2D GABARAPL3 KDM5B NCDN DLX2 MPP3 FLJ13224 QTGAL CSNK1D ZNF675 CHD3 FHIT DTNB MCCC1 OVOL2 RPH3A CSTPP1
KIAA0894 GP6 OTUB1 ZBTB33 C5orf22 PKD1P1 CACNB3 EFNB1 IRF3 LRFN3 DENND4A ZBTB22 UBOX5 TNFRSF25 WNT10B ID1 KRTAP4-7 TMEM158 MED31 PNPLA2 H2AC14 THTPA MEF2D NDRG4 FBXL18
EVPL SYNGR4 EXOC7 FHIP2B MORN1 GOLGB1 F9 SND1-IT1 ABCC10 ZNF576 RELA CRTC1 SSH3 NUP88 HOXC11 GSC2 HSD17B14 MYF5 GTF2F1 PGK2 LOC100127886 PPEF1 TRIM36 RNF19B ZNF133
MAFK PHLDA3 GBA1LP UBAP2L MTX2 CDY1 SIN3B CRYGB CHKA GGA3 DYRK3 APEX2 NREP MYL10 ADRA2C NCLN CCDC57 EGOT MEGF9 C5 RXRB ARHGEF17 FBXO4 CYP2F1 CCDC71
CARF GPATCH3 LINC03124 SREBF2 NEUROG1 ABHD18 HPCAL4 ACRV1 DHX34 CDK2AP2 TEX28 SMPDL3B PKDREJ NIF3L1 MAD1L1 IGKV1-5 KRAS ABCC1 SOHLH2 GTF3C2 PRRG2 CAPZB PAIP1 PIP5K1C EHF
PHF3 TAS2R7 PROSER1 TIMP1 KNL1 RAX WIZ LOC220077 CEP164 USP5 PPCDC ST6GALNAC5 SUPT6H MMP16 GRM5 PCDHGA8 UNC93A HSD17B6 PCDHA2 LOC399491 TRIM3 LRRC37A3 SAA3P RARS2 NTRK3
TCF12 CNOT8 MINK1 CHRNB4 NCAM2 ZNF324B NBR2 BRSK2 CLIC5 AGRN MOS KIF5A TUBA4A TMEM41B IL20RA RAI1 HPR PRX CEP295 RAB5B RPS6KA2 FMO6P MORC1 HLA-C CATR1
LRRTM4 NIPBL LRRC42 TARDBP HP PRKDC MXD1 SRRT BCL2L14 NAIP CA11 KIF25-AS1 TAFAZZIN FAM89B WWC2 CYB5R4 GATC ERI3 CLUL1 AAK1 ZIC4 IGH DOC2A ZNF358 SLC6A16
PTAFR PROC ZCCHC8 ZNF771 AP5Z1 RBCK1 SNPH TRAF2 RPRD1A GALE IQSEC3 FRMD4B GBF1 DHX15 H2AC6 SIRT5 IRGC RPL7 ZNF580 ACADVL LOC100507630 SMIM2 IGKV1D-8 ASB6 RABEP2

Down-regulated or lower (300):
ACKR1, ACSL6, ADAMTS9, ADH6, AFG2B, AGK, ALDH1L1, ANKRD36BP2, AP4S1, APAF1, ARFGAP1, ARHGEF11, ASB7, ASIC4, ATG16L1, ATIC, BBS4, BBS7, BCAS2, BCORL1, BHMT2, BICRA, BIN1, BLZF1, C22orf31,
CACNB2, CAPG, CCDC15, CCDC181, CCDC28B, CCL23, CCNB1, CCT6B, CDC6, CDCA3, CDH3, CDH4, CDK2AP1, CENPT, CEP104, CEP350, CEP97, CHAF1B, CHD4, CHD7, CHEK1, CISD1, CLCN1, CLCN7, CLCNKB,
CMPK1, COA1, COA7, COL4A4, COMMD10, COPS8, CSNK1G2, CTAGE9, CYP20A1, DDT, DDX25, DDX47, DEPDC5, DERL2, DHODH, DONSON, DOP1A, DR1, E2F3, EDDM3A, EEF1A2, EIF2B2, ELOC, EMCN, EP400,
EREG, ERP44, EXD3, EXT2, FAHD2A, FASTKD2, FDXR, FEV, FIRRM, FOXN3, GABRG3, GAS1, GJA1, GLB1L, GLI1, GOLGA2P5, GPR135, GRAMD1C, GRIK2, GSPT2, GSTM2, GTF2A1, GTF2F2, GYPE, H2BC3,
H4C13, HAUS6, HAVCR1, HEMK1, HEMK2, HLA-DMB, HLCS, HNRNPUL2, HOXA3, HOXB9, ICE2, IFT88, IGHMBP2, IKBKB, IL6ST, INTS11, INTS8, KAT2B, KAT8, KCNA3, KCNQ1DN, KCTD17, KIF15, KIF25, KLHL29,
KLHL36, KLRC4, KPNA3, KRT84, LDHB, LEPR, LGALS14, LHX1, LHX6, LINC00115, LIPC, LOC283683, LONP1, LOXL2, LRAT, LRRC23, LY6G6D, MAD2L1, MAGEA11, MAGEC2, MAGOH2P, MAP2K6, MAP3K9, MAP6D1, MBIP,
MEAF6, METAP2, MFAP4, MIS18A, MOSPD2, MRC2, MRPL13, MRPS11, MRPS28, MUS81, MYO19, NAA16, NAA35, NAALAD2, NACA2, NAGK, NAP1L2, NBPF10, NCOA2, NDUFA9, NDUFAF5, NDUFAF7, NELL1, NENF, NKAIN1,
NME1, NME7, NPC1L1, NPR1, NR2C1, NR2C2, NRBP1, NSG2, OGN, OR7C1, OSM, P2RY10, PAQR5, PARPBP, PCMT1, PDK4, PF4, PGP, PHLDA1, PIK3C3, PITPNC1, PKMYT1, PLA2G12A, PLGRKT, PLK4,
POLD3, POLR2C, POLR3K, PPM1B, PPP1R2, PPP1R3D, PRDM13, PRKN, PRKRIP1, PRPF31, PRPF40A, PTEN, PTGER1, RAB1A, RABGAP1L, RABGGTA, RABL6, RAD51B, RAN, RBMS2, RECQL5, REV1, RFC3, RFXAP, RHOC,
RIOK2, RNF2, RNFT1, RNH1, ROR1, RPL37A, RPS15, RPS8, RPS9, RWDD1, SAP30BP, SCN7A, SCRN3, SEPTIN6, SHMT1, SLC30A5, SLC35C1, SLC38A1, SLC43A3, SLCO1B1, SMO, SNTB1, SNX29P2, SP140, SPC25,
SPP2, SPPL2B, SRPRA, SRRM1, SRSF1, SSTR5, STAT5B, SUZ12, SYDE1, TAOK2, TBC1D22B, TBXT, TFDP1, TFPI2, TGDS, THYN1, TIA1, TM9SF3, TNIP3, TNNT1, TOLLIP, TOX3, TRIM27, TSR1, TSR3,
TTC12, TTK, TUBGCP2, TUBGCP5, TXLNG, TYRO3, UBE2I, UBR5, UBXN6, USP13, VAMP4, VPS13C, VPS28, WRAP53, XRCC4, ZFTA, ZFYVE16, ZMYM5, ZMYND10, ZNF207, ZNF263, ZNF292, ZNF480, ZSCAN31, ZWINT
